nitrofural-6721
Homo sapiens, Harmonizome dataset CMAP Signatures of Differentially Expressed Genes for Small Molecules

Set type: small molecule perturbation
Association: gene-small molecule associations by differential expression of gene following small molecule perturbation
Measurement: gene expression by microarray

Increased expression (97):
A1CF AAGAB ABCC6 AGFG1 AIF1 ALK AMPH ANKLE2 ANKRD12 APOA1 ATF6B ATXN7L1 BBC3 BEX1 BRF1 CD58 CDC14B CEP290 CHMP6 CLEC4E CNOT9 CTNS CYTH3 DDO DNAJC24
EEF1D EGR1 ESRRG EZR F5 FLT1 FUT6 GABRR2 GPR19 GPR22 GUK1 HLA-DPA1 HOXC4 IER3IP1 IL2RG KATNB1 KDELR3 KIDINS220 L3MBTL1 LGALS8 LMOD1 MAGEA5P MRPL41 MRPL52 MS4A6A
MSRB2 MST1 NEDD9 NUCKS1 OAZ3 OCLM PDCD2 PDE2A PHF14 PLCL2 PMCH PMCHL1 PMS2P3 PRRC2C REC8 REPS1 RETREG1 RMND5B RPL10 RPL10L RPL14 RPL27A RPLP2 RPS11 SAFB
SLC24A1 SLC25A30 SLC3A1 SLC5A5 SNAP25 SNTB1 SNX13 SPTBN5 STOM SUSD5 TGFB2 TP53 TRD UBE2I URB1 VWA5A WAPL ZBTB20 ZC3H13 ZNF268 ZNF500 ZNF573

Decreased expression (98):
ANKZF1, APOBEC3C, ARRB2, ATAD5, ATP13A2, BGLAP, BSCL2, C11orf68, CARHSP1, CBL, CCNJL, CEP85, CHAC1, CHM, CLDN4, CORO1A, CWF19L1, DDA1, DHRS11, EEF1A2, EFNB1, EIF2S3, ERCC3, ERF, EXOC5,
FAM53B, GALK1, GINS4, GNL1, GTF2I, GYS1, HDHD3, HOMER2, HOXA4, HP1BP3, ID1, IFI30, IGFBP4, IPO8, IRAK4, KCTD7, KMT5A, KPNA5, KRT8P12, LIME1, LSM7, LY6E, MAP4K2, MED15, METTL16,
MPDU1, MXD3, NABP2, NBEAL2, NPFFR1, OSMR, PCOLCE, PDE8B, PFN1, PHC1, PKM, POLA1, POLM, POLR2F, PPP2CA, PPP2R1A, PTGES2, QTRT1, RAB5B, RAD54L2, RPL11, SH3GLB2, SLC25A10, SLC25A40, SLC37A1,
SLC50A1, SMARCD3, SND1-IT1, SPTBN2, STK16, STRN, STX5, TAF12, TCN1, TEAD3, TLN1, TPRA1, TSPAN1, UBA1, UBQLN4, UQCR10, XRCC3, ZNF227, ZNF286A, ZNF358, ZNF654, ZNF667, ZNF711
